Organism: Homo sapiens
Source: Enrichr library LINCS L1000 Chem Pert
Set type: genes differentially expressed after treatment with a drug or compound
Resource: https://clue.io/

Up-regulated or higher (31):
- FABP5 (fatty acid binding protein 5)
- S100A10 (S100 calcium binding protein A10)
- PEG3 (paternally expressed 3)
- SERPINF1 (serpin family F member 1)
- KRT13 (keratin 13)
- OLFM4 (olfactomedin 4)
- VIM (vimentin)
- GALNT3 (polypeptide N-acetylgalactosaminyltransferase 3)
- MAL (mal, T cell differentiation protein (MAL blood group))
- PDCD4 (programmed cell death 4)
- IGFBP2 (insulin like growth factor binding protein 2)
- GPX2 (glutathione peroxidase 2)
- CBR3 (carbonyl reductase 3)
- SYNM (synemin)
- LGALS1 (galectin 1)
- TBX2 (T-box transcription factor 2)
- LGALS3 (galectin 3)
- EMP1 (epithelial membrane protein 1)
- TMEM243 (transmembrane protein 243)
- PHLDA1 (pleckstrin homology like domain family A member 1)
- FXYD6 (FXYD domain containing ion transport regulator 6)
- PRNP (prion protein (Kanno blood group))
- ISYNA1 (inositol-3-phosphate synthase 1)
- TFF1 (trefoil factor 1)
- SLC1A4 (solute carrier family 1 member 4)
- NETO2 (neuropilin and tolloid like 2)
- MATN2 (matrilin 2)
- ITGA6 (integrin subunit alpha 6)
- LGALS4 (galectin 4)
- NQO1 (NAD(P)H quinone dehydrogenase 1)
- CAPG (capping actin protein, gelsolin like)

Down-regulated or lower (53):
ASCL1, C6orf62, CCL4, CFB, CHI3L1, CLEC2B, COCH, COL4A5, COL5A1, COL6A1, CP, CPB1, CPE, CPM, DDX17, DNAJA1, EGR1, ENPP4, ETNPPL, FCGR1BP, FGL2, G3BP1, HMOX1, HSP90AA1, HSPA8,
HSPH1, ID1, IDO1, IGKV1-5, LAP3, LOX, MAN1A1, MN1, NAMPT, NEAT1, NEFH, NIBAN1, NNMT, NUCB2, RGS4, RPN2, S100A2, SATB1, SERPINA1, SLC1A3, SLC4A4, SNAP25, SPOCK1, STAT3, SYT1,
TCF4, TFPI2, TNFSF10

Gene set: LJP005 SKBR3 24H-SB590885-3.33
